Organism: Homo sapiens
Source: Enrichr library L1000 Kinase and GPCR Perturbations
Set type: genes differentially expressed after knockdown, knockout, mutation or overexpression of the named gene
Resource: https://clue.io/

Up-regulated or higher (300):
KIAA0509, ATP10A, UBE2I, USP49, RTF2, TRAV8-3, ZSCAN5A, SYN1, KHDC4, GFM1, PREX2, ADRA1A, SPATA6L, HOXA2, TPT1, DDX28, S1PR2, LOC157562, H3C6, NET1, PACC1, ERC2-IT1, GPR22, IQSEC2, LDLR,
FAM224A, NYX, GFRA2, LOC100507164, AKIRIN2-AS1, TTLL1, HSD17B10, TAOK2, AIPL1, HOXA3, GART, NSUN7, CYP2C19, SFRP5, OR51E2, CACNG3, FOXO4, HRH4, PRKAG2, NEURL1, CAMK2A, KHDRBS1, FAM153A, RPS14, TRIM15,
SNAPC2, BRS3, ST6GALNAC2, SYN3, EYA3, KCNMB4, C5AR2, TIGD6, MEAK7, ADCYAP1R1, ZNF79, GDF5, KCNA2, CDK5R1, TRHR, B3GALT1, BTNL2, CDH20, MTOR, H2AC15, POLR2A, ZNF550, ACE, LY6G6E, ELK1,
ATP2B3, RXRB, FSCN2, PHF24, CHRM2, ULBP1, MEPE, GABRQ, RAP2B, MMP1, TNKS, LDHAL6B, SYCE1L, RPS24, FLJ13224, ZSWIM1, ZBTB6, TRIP11, PRKDC, PARD6A, SIK2, PCDHGB5, GPR3, PRSS53, EMC1,
CDK13, TCL6, ZSCAN32, SOX4, EDA, CAMKV, TCF25, DLGAP2, NUDT7, GNG3, SNTB2, UBC, CCDC92, LOC730227, MAP2K5, CAMSAP1, XIAP, ANKS1B, OR1E1, SLC14A2, SOX30, BRSK2, DNAJC28, GABARAPL3, CACNA1E,
ROBO4, MAPK8, EEF1G, FMO6P, DDX25, ZNF263, PHAF1, CLUL1, NTSR1, CDH9, TRPV5, CAPN11, SLC2A4, DCC, C1orf159, NCR1, ITGB5, ATF7, SCARB1, OR7A17, CNKSR2, LOC100294145, ZNF8, SLC22A13, UBE3A,
KCNJ4, ACAD10, RPL37, RRN3P1, ZNF391, ZMIZ2, H2BC13, REEP2, RPL13, ZNF556, KIF5A, EXOC6B, TTTY2, TAS2R7, FLJ20712, CPNE6, MCOLN1, ZNF75D, ACLY, ZCCHC14, CD40LG, DXO, TRIB1, SPIN2A, CCDC9,
MC3R, CFAP410, GRM7, PLXNB1, TK2, TLR4, ZFR2, ZBTB7A, LINC00328, ZNF132, RPS27A, BBC3, NOX5, SHANK2, FNDC8, TCF3, SCN2B, CACNA1I, ZNF3, PABPC1, MS4A5, CAT, EIF3F, VPS4A, LFNG,
HPCAL4, TNFRSF13B, DKFZP434C153, MYOG, ZNF783, OR7E19P, BRD7P3, ACSBG2, H2BC3, KCNV1, AGTR2, HOXA5, SNIP1, LOC100131825, PDIA5, DGCR5, GRIN2C, NTN1, RNF41, PVT1, CCDC85B, FAT1, KLRC4, CRHR1, RPS2,
LMO7, WDR59, CIRBP, CEBPB, LRRC36, OSGIN2, MEF2D, KDM8, LYPLA2, GRIN1, MAMLD1, OTUD7B, GLRA1, KDM4A, NPHP1, TMEM109, TXNL4B, EXTL1, CEACAM3, DHODH, ASIC2, SLC8A2, ZXDB, DTNB, C13ORF41,
CREBBP, MYF5, CYB5B, RPS4X, CDK10, IGH, OTOR, ICAM1, GABRA2, PSD, RPL32, ABCG4, BSN, CLCN1, RPS29, ZNF419, AP4E1, SYN2, ZNF274, MTHFSD, RPS13, RGS7, FYN, FBXO22, HEXA,
HTR7P1, MBTPS1, TTC13, NR1H2, NIPAL3, MECR, NECTIN1, NKX2-5, KARS1, TESPA1, MAGEL2, STK38, UBQLN3, PRMT8, TEX12, ZNF544, ZKSCAN5, TLL2, H4C6, DLG4, RNPS1, RPL13A, PDIA2, PRLR, TNR

Down-regulated or lower (300):
ADD1, ADH5, ADRA1D, AGRP, ANGPT4, AP4S1, ARHGAP26, ARHGAP28, BBS4, BCAP29, BCO1, BICDL1, BIRC5, BLMH, BMPR1A, BPNT1, BTBD7, BTC, BTG4, C1D, C1orf21, CACNG5, CALCR, CANT1, CASP10,
CASP3, CCDC102B, CCHCR1, CCL27, CCNE1, CD80, CDK1, CENPI, CENPM, CENPQ, CEP135, CHAF1A, CHRNA4, CHRNB3, CLDN14, CLDN9, CMA1, CNTRL, CRACDL, CRYBB2P1, CSRP1, CYCS, CYLC2, CYTH4, DBF4B,
DDX51, DGKG, DHX34, DIAPH2-AS1, DLGAP1, DMC1, DNAH3, DNAH9, DOC2B, DOCK6, DSCC1, EFCAB11, EFCAB14, EFR3B, EMILIN2, EPHA1, ERAP1, ERBB2, ETV3, EXOG, EYA4, F2RL2, F2RL3, FAM184A, FAM76A,
FER, FHL5, FLT3LG, FZR1, GABRG3, GALNT8, GALR1, GAN, GATA2, GGCX, GLI3, GNAI3, GP6, GPR20, GPR50, GRK4, GRTP1, GTPBP10, GTSE1, GUCY2D, GYPE, H3-4, H4C7, HIC2, HLA-DRB4,
HMGCS1, HOXD13, HS6ST1, HSD17B11, ICOSLG, IFT25, IKZF1, IL12A, IL12RB1, IL19, INSL6, ITGB1BP1, ITGB3BP, JMJD6, JPT2, KCNB2, KCND1, KIF20B, KLHL1, KLHL22, KLK14, KRT35, KRT84, KRTAP2-4, LAMB4,
LARP7, LGI2, LILRA3, LOC390940, LSM5, LSR, MAIP1, MEIS3P1, MEST, MIR600HG, MKRN7P, MMP27, MPC2, MRPL19, MRPL35, MRTFA, MTHFR, MTMR10, MTNAP1, MTNR1B, MYEF2, MYO15A, MYO9B, NCAPG, NCAPH2,
NDUFA6, NDUFB8, NFU1, NOX3, NR2F6, NR3C1, NRG2, NRL, NSDHL, NUP214, NUP54, NUP85, OPRL1, OPRM1, OR2B6, OR7E24, ORC3, OSBPL7, OSM, P2RX3, PATZ1, PAX3, PCDHA2, PCIF1, PDE6A,
PEX14, PEX3, PFDN4, PHF2, PHOX2A, PIK3C2B, PIK3C2G, PIN1P1, PITPNB, PKMYT1, PLA2G2E, PLEKHG3, POFUT2, POMT2, POPDC2, POU2F3, PPP2R2B, PPY2P, PRAMEF11, PRAMEF12, PRICKLE3, PRMT2IP, PSMC3IP, PSMD12, PTPN1,
PXN, RAD51, RAD54B, RAD54L, RAP1A, RBBP9, RECQL5, RFC1, RFC5, RFX3, RIF1, RMDN3, RNF216, RNF31, RNF7, RPL9, RPS15, RPS15A, RPS23, RPS3A, RPS6, SACM1L, SAMD4A, SAP30L, SCAPER,
SCIN, SCLY, SCNN1G, SCP2, SEC14L3, SH3BP2, SH3GL1, SKA1, SLC35A1, SLC35F2, SLC5A4, SLC66A3, SLCO5A1, SLIT3, SMAD9, SMG6, SOX1, SP100, SPAG11A, SPATA6, SPR, SPRED2, SSX5, STX2, SUCLG1,
SUMO2, SYDE1, TAF1B, TBCA, TBX6, TCIRG1, TECPR2, TEDAR, TEX28, TFDP3, TIMCC, TIMM17A, TLE1, TMEM143, TMLHE, TNN, TOP3B, TOPBP1, TP53AIP1, TRAIP, TRIM14, TRIM3, TRIM48, TRMT2A, TRPA1,
TRPC1, TUBA1B, TUBA1C, UBA7, UBE2O, UBE3C, ULK4, UMPS, UNC5C, UNC93A, USP27X, WASHC5, WBP4, WDCP, WDHD1, WNT3, YY1, YY2, ZBED8, ZNF205-AS1, ZNF219, ZNF287, ZNF385D, ZNF467, ZZEF1

Gene set: STK39 knockdown 96h HT29
